# Riluzole hydrochloride_C-33 A

Organism: Homo sapiens
Source: Harmonizome dataset Tahoe Therapeutics Tahoe 100M Perturbation Atlas
Set type: drug perturbation
Association: gene-drug perturbation associations by differential expression of gene following drug perturbation
Measurement: gene expression by RNA-seq

Riluzole hydrochloride perturbation in C-33 A cell line (Tahoe Therapeutics)

Increased expression (100):
EEF2, TENM3, HNRNPA2B1, LOC112694756, STAT1, NONO, DST, SRRM2, RPL3, HNRNPA1, APBB2, ZNF608, CTNNA2, RAD51B, HSPA8, SMC1A, DDX41, CEP250, HNRNPU, OSBPL10, TAF15, PDE4D, BNIP3, WLS, DBN1,
SRSF4, HUWE1, NUMA1, TMSB10, RPL11, EWSR1, AGAP1, SET, PRKDC, IMMP2L, SMYD3, ATP11A, MKI67, ACIN1, HNRNPR, HSPA9, RRM2, HNRNPH1, THRAP3, UBR4, RNASE12, SUPT6H, HNRNPA3, PRELID3B, YBX1,
SHROOM3, GNPDA1, COL5A2, SON, PRICKLE1, MAGEA4, CAPRIN1, LDHA, RPS4X, CENPF, TCOF1, UBA1, MPRIP, SF3B1, EEF1G, PRRC2A, KMT2D, DYNC1H1, PNN, ACTG1, FAT1, RIGI, NEBL, RPL13A, CDH18,
ISG15, ARHGEF10, SMG1, LRBA, KTN1, TRIO, DENND1A, PTTG1IP, DIDO1, ASAP1, EEF1A1, MLIP, ATG10, NOLC1, SEPTIN2, SF3B3, RPLP0, BNC2, GIGYF2, NACA, SUPT16H, MYH9, EIF4H, RBM28, HELLS

Decreased expression (100):
GAPDH, RBPJ, ERBB4, SEMA3D, NR4A3, UBC, ERO1A, DNAJC1, SCD, ZFP36L1, WDR45B, TAF1D, ZNF292, PTMA, ARID4B, RPS11, MKLN1, RAP1B, RPS27A, RPL5, SLC2A3, ARID2, RYBP, GBE1, SEPTIN7,
JMJD1C, EFNA5, ATRN, RPS15, ASH1L, RPL23, KMT2E, TRA2A, HSP90B1, SEC31A, NAP1L1, P4HA1, RAB1A, PPP1CC, MAP4K5, IFRD1, SLF1, CNOT2, GRID2, HMGB1, ZNF638, SRRM1, PDIA3, SSBP2, NAMPT,
RPS8, BIRC6, PAPOLA, UBA6, NPAS3, HSPA5, CDC73, NUP58, FOXO3, ASCC3, NUCKS1, SPDYA, DNAJA1, PAN3, TTC3, RPS24, MXI1, DYRK1A, EGLN1, KDM3A, PTPN14, RLF, MED14, LRPPRC, PABPC1,
TAS2R14, TNRC6B, KDM5B, PARD3, STAU1, HHIP, RNF145, SETD5, RPS23, GPHN, QKI, VEZT, PHIP, RPL32, EPC1, RABGEF1, BRWD1, LCORL, CAMKMT, PPP1CB, STRN3, CCNI, GLS2, JARID2, NOP58
